# FGFR3 GALP

Organism: Homo sapiens
Source: Enrichr library LINCS L1000 Chem Pert Consensus Sigs
Set type: genes differentially expressed after treatment with a drug or compound
Resource: https://maayanlab.cloud/sigcom-lincs/#/Download

Up-regulated or higher (246):
FZD7, SLC75A1, ABLIM1, MARCKS, RUFY3, ZBTB16, EGR1, CAMP, EAPP, CCN1, TACC1, AUTS2, ADA, KRT14, ASNS, TCF4, LGALS1, COL17A1, TXNDC9, LAMP2, COL18A1, CCND2, JCHAIN, OLFML2A, HS3ST2,
SELENOP, CTSG, HERC6, SIRT3, TP63, EGR2, NFIB, VDAC1, LDB2, RXYLT1, COLEC11, CYP26B1, SORL1, SFN, FABP7, PDGFD, STK32B, HOXC6, LIMA1, S100A12, GIMAP4, ARPC1B, TMEM204, AZU1, IER2,
CLDN10, SPAG16, CLC, HHEX, EDNRB, DCK, MELK, S100P, TSPAN13, FTO, KLF7, PLS1, ATP5MG, DEFA4, VTCN1, CREG1, ARMCX2, AGT, RAB38, KDM6B, GPX3, F2R, MOCS2, TARP, LGR4,
SH3YL1, YME1L1, CD99, TOX, MATN2, CSTA, HMGCS2, KLK7, CCN2, CRYAB, MXRA7, ABCB1, RNF167, LITAF, BTG1, KLHL21, ALOX5AP, KRT1, MET, BBOX1, UBR7, CHPT1, MPO, NR4A1, CXCL14,
CHMP1B, FBLN5, GULP1, KBTBD11, DNM1L, SCGB2A1, HOPX, ACAT1, TFPI2, KLK10, EGR3, LTF, CTDSPL, TENT5A, ARMCX6, LRRFIP1, PRSS3, TTYH1, LYRM4, SCNN1A, IMPA2, MAP7, GCA, PLAGL1, YWHAB,
ACSM3, TLR4, TSC2, BPIFA1, MRPS33, FGFR4, SNCA, SC5D, ZBTB18, IRS2, TMEM100, GATM, IGFBP2, IFI27, AKR1B10, ALAS2, NSA2, CLEC11A, TBC1D9B, TYRP1, LYPD1, HSPA6, NRN1, MCTS1, NPY,
UXT, ADAT1, PCDH17, SLC26A2, RNASE3, CD81, ELANE, ISLR, ACTN1, GLS, PSD3, PHKA2, RAB4A, CD40, ZKSCAN1, PCNA, NLRP2, PXDC1, DEFB1, PLOD3, PDIA3, PRTN3, BEX3, FNBP1, ZNF277,
PRG2, TM7SF3, CEACAM8, ERGIC2, KHDRBS3, ANKRD11, ZNF22, BRD4, FAM110B, ABAT, DDX60, NOTCH1, PSMD10, HAL, ABCG1, TACSTD2, TIMP3, NKX2-2, ARHGDIB, NT5C2, CSRP2, CCL4, MS4A3, PLCXD1, CLEC3B,
DSG1, RPL36, GGH, PECR, KRT5, CISH, CA12, RGL1, MMP10, ARMCX3, ADAMTS1, INSR, RPS26, IFI44L, PXDN, RAB40B, MSRA, BPI, IGLL1, RCAN1, TNFSF10, BPHL, TTC39A, BCL11B, PMEL,
ZNF573, WSB2, LAPTM4B, BANK1, RASSF2, MYO5C, ORMDL2, STON1, PCCB, EIF3F, MOAP1, SLPI, LAMTOR3, NDUFS4, S100A9, SNRPD2, GNAQ, JUP, BTG2, MNDA, ARG1

Down-regulated or lower (246):
CD36, LAP3, GNA13, NSDHL, AKAP12, EMP3, USP7, IFI16, PPL, RABEP1, COL15A1, ACLY, CD163, BMI1, DCBLD2, UTP18, OSR2, DDX42, ACAT2, CD300A, TNIK, CALB1, CDCA4, VCAM1, RPA1,
NVL, CRYBG1, DAAM1, MDK, NFKBIA, CD44, PITPNC1, CUL1, MT1E, SLIT2, PRRC2C, RPS6KB1, IL6ST, MT1G, HMG20B, PLIN1, MT1M, LUC7L3, SPAG4, DBN1, PSMD12, KCNN4, PDK1, TRIB2, COPS7A,
COPS3, ELAC2, IFRD2, RAPGEF2, VOPP1, MAMLD1, CHST2, CNOT4, CXCL2, RFX5, NCAPG, INA, SLC6A8, PCP4, MEST, P4HA1, AHR, CD1E, AKR1B1, CCP110, HK2, ENO2, USP13, XPO7, E2F2,
MT1X, FAP, NXN, TRIM37, ROR2, MBD2, MED13, DHRS7B, DEFA5, RHBDF2, EXT1, SYNJ2, STC1, SUPV3L1, NEFM, PTBP2, BMP7, ADAM10, REG3A, DBI, FKBP5, RASA1, TNFAIP2, CCL20, IPO5,
DHRS2, GREM1, KIF18B, RTN1, IL32, SLC39A14, GBE1, MRPL4, PLEKHM1, AK4, PRPF8, PIP5K1B, SPOCK2, ADRM1, RGS1, FABP4, S100A10, TBC1D9, ATP1A1, IL7R, WIF1, WNT5A, MBOAT7, MGP, SHOX2,
HELZ, TFF1, RGS13, AOX1, CHMP6, SPOCK1, HACD3, VSIG4, MYBL1, CTSS, EMP1, FGF13, RBM25, OSBPL10, CENPM, ZFP36, PMP22, ODC1, CRABP2, CD200, SEMA3C, TLK2, RRS1, GDE1, CALB2,
SHQ1, COLEC12, ERBB4, GBP2, CCL5, ADIPOQ, DAZAP1, SERPINA3, ANGPT1, PKIG, FUT8, NRCAM, PSMB6, CD58, AP1S2, PSMD3, PDGFRL, ADH1B, SPEN, G3BP1, TNC, TNFRSF17, TCEAL2, NOL11, JAK2,
IL6, PPP1R3C, TPPP3, BTBD1, CDC45, AIMP1, PPIC, SLC1A3, ITPR3, TPI1, POSTN, SCO2, CIDEC, SORBS1, CTSZ, CXADR, LGALS2, GPATCH2, CCR2, LOX, ADAM19, GALNT12, F13A1, AKAP1, VSNL1,
C1QB, HLA-DPA1, CXCL3, CST2, BASP1, P4HTM, CXCL10, TARDBP, PDE4A, TMEM158, DHX40, CXCL9, KRT13, ROBO1, ATP2B1, CADM1, ZC3H13, NUP133, GFPT2, ZMYM2, NUAK1, MFNG, ZBTB38, PLCB1, RGS4,
GLUL, PNMA2, ATP8A1, OGDH, SAMHD1, TSPAN4, IRS1, HS2ST1, TAP1, PRODH, PLOD2, GMPR, CDK17, PDP1, SLC39A8, ANGPTL4, EGFL6, PTPRG, SERPINA5, MX2, RPP38
